# Rfx1 Rfx2 Rfx3 Ependymal GSE145323 1

Organism: Mus musculus
Source: Enrichr library RNAseq Automatic GEO Signatures Mouse
Set type: genes differentially expressed between conditions of a GEO RNA-seq study

Up-regulated or higher (250):
Zbed3, Kcnt2, Syp, Foxg1, Vegfa, Gnl3, Impa2, Mettl23, Tspan18, Srpx, Vangl2, Rasl11b, Carmil3, Rps4x, Bmper, Smad2, Cacna2d3, Snx8, Tpmt, Prim1, Zik1, Cdh20, Gpm6a, Asphd2, Lrrtm1,
Mycl, Mfsd2a, Ca10, Bckdha, Tspan11, Ppm1d, Paip2b, Pgm2, Snx4, Lrrc8a, Med17, Dkc1, Lrp3, Fam184b, Twnk, Tmem191, Eef1b2, Thumpd1, Tfrc, Ca2, Ptgds, Slc39a3, Zcchc24, Sox11, Ndrg2,
Ncald, Gng3, Ctdsp1, Slc4a11, Syngr3, Rassf10, Gpr161, Zfp277, Ing1, Sox12, Snu13, Strip1, Med22, Rtn3, Leng1, Zfp853, Eci2, Notch3, Rundc3a, Tef, Asic2, Pcdhb20, Scamp5, Mapk4, Rps6,
Gins3, Ephb3, Bche, Grm8, Lypd1, Tuba4a, Cacnb3, Cadps2, Sez6l, Alg2, Cacna1g, Men1, Aldh1b1, Eny2, Prrg1, Rps5, Sybu, Robo2, Rcan1, Oaf, Rplp0, Itfg2, Eif3h, Wnt7a, Armc6,
Pacsin3, Arl4c, Sema6c, Slc49a4, Mboat7, Sdc1, Ccdc167, Podxl2, Ptgr3, Nmral1, Rab8a, Zfp566, Elovl6, Pcdhb10, Nell2, Slc27a4, Prkd1, Acat2, Tafa5, Rpl22, 2410002F23Rik, Cinp, Spon1, Phgdh, Magee1,
Arhgap23, Mageh1, Zcwpw1, Mapt, Igf2bp1, Rnd1, Tmem200a, Pcdhb8, Parp11, Fbxo2, Glul, Ptrh2, Palm, Pcdhb5, Lgi2, Erg28, Trim32, Ppp1r1a, Sfxn5, Cend1, Coch, Paics, Rpl13a, Obsl1, Sppl3,
Fxyd6, Trmt2b, Nt5c3b, Apln, Pou3f3, Grik5, Zfp503, Lrrn1, Rps11, Ttyh1, Pim1, Sucnr1, Fam107a, Maged1, Gpat4, Gpi1, Slc35a4, Add1, Impdh2, Rps23, Lsamp, Elavl3, Vegfb, Nkain1, Gabra4,
Tspyl3, Tbkbp1, Ptpn9, Slc19a1, Niban2, Dmtn, Coq2, Trp53i11, Rpl19, Unc13a, Pcdhb4, Fzd7, Cdh13, Cldnd1, Mex3a, Tmem44, Cstf2t, Rps28, Tmem86b, Zfp146, Cdh11, Camk2n1, Tmeff1, Tcf7l1, Kcnc1,
Nsa2, Mrm1, Ndrg4, Rnf215, Fam171a2, Zfp647, Zfp57, Tspan4, Rps18, Plxnc1, Ncan, Mfap2, Ajap1, Sptlc2, Ubqln2, Mex3c, Pcdhb12, Brinp1, Mtap, Cd81, Tom1l2, Ndrg3, Bzw2, Sox4, B3gat1,
Arhgap26, Rps19, Pdgfc, Arxes1, Kcnip3, Csdc2, Ca12, Fndc4, Prmt3, Rps23-ps1, Nectin2, Nono, Ephb1, Tex261, Mapk7, Vkorc1, Tspyl4, Gpsm2, Efnb3, Adgrb1, Rpl3, Dtnbp1, Eef1a1, Fyn, Adgrg1

Down-regulated or lower (250):
2010001K21Rik, 2310030G06Rik, 4930519F16Rik, 4931440P22Rik, A830018L16Rik, Abcc12, Acacb, Acad11, Acap1, Acot6, Acox2, Adamts16, Adamts20, Adarb1, Adgb, Adgre5, Agbl2, Agbl5, Ak9, Aldh3a1, Ankef1, Ankfn1, Ankrd35, Ankrd45, Ankrd66,
Apbb2, Aqp7, Arhgef33, Arl13b, Armc3, Arsj, Asah2, Asb14, Atp6v1g2, Atxn1, Barhl1, Bbox1, Bbs7, Bmx, C030048H21Rik, Cage1, Camsap3, Capn3, Capn6, Capsl, Casd1, Casq2, Cavin2, Ccdc121, Ccdc150,
Ccdc162, Ccdc170, Ccdc171, Ccdc187, Ccdc24, Ccdc3, Ccdc33, Ccdc39, Ccdc66, Ccdc78, Ccdc81, Ccdc89, Cckbr, Cd55, Cd80, Cdh23, Cdhr3, Cdhr4, Cdkl4, Cfap100, Cfap276, Cfap47, Cfap69, Cfap74, Chd5,
Chia1, Cimap1b, Cimip2b, Cimip2c, Cnnm1, Col4a1, Col4a2, Crygn, Ctnna3, Cpn1, Dcdc5, Dmkn, Dnah10, Dnah11, Dnah12, Dnah3, Dnah6, Dnah7c, Dnai4, Dnai7, Dnaja4, Dnajc3, Dnal1, Drc8, Dynlt4,
Dynlt5, Dyrk4, Dytn, Ect2l, Efcab12, Efhb, Efhc1, Elmod1, Eogt, Ermap, Fam13a, Fam149a, Fam216b, Fam47e, Fbln7, Fbxl13, Fbxl2, Fbxw10, Fhad1, Flacc1, Fmo5, Fn3krp, Frmpd2, Fsip1, Gabrr1,
Gas2l2, Glb1l2, Gm20661, Gm5878, Got1l1, Gprc5c, Gramd2a, Gucy2e, Hdc, Hp, Hydin, Ift56, Ikbke, Il33, Ippk, Iqub, Ivns1abp, Jhy, Jph4, Kcnj16, Kcnmb1, Rbp2, Kif19a, Klrg2, Layn,
Lrguk, Lrp2bp, Lrrc18, Lrrc43, Lrrc45, Lrrc71, Lrrc74b, Lrrc78, Mansc1, Maob, Marchf4, Mb, Megf6, Mep1a, Atr, Mr1, Musk, Mycbpap, Myo7a, Myom1, Ncs1, Nek1, Nhlrc4, Nkap, Nod1,
Nt5dc3, Ocln, Odad1, Odad4, Otof, Oxgr1, P2rx6, Phka2, Pitpnm3, Pkd1l1, Plaat1, Plekha2, Poln, Ppil6, Ppp1r36, Prepl, Proser3, Ptpn20, Pus7, Pyroxd2, Rarres2, Rassf9, Rccd1, Rgs22, Ribc2,
Rnase4, Rnf152, RP24-160I20.1, Rpgrip1l, Rs1, Rsph10b, Scn3b, Sec24d, Sema3e, Serpinb6b, Sgcg, Slc22a12, Slc2a12, Slc4a8, Slc6a9, Spag16, Spag17, Spag8, Spata17, Spata6l, Spef2, Stmnd1, Syt10, Sytl3, Taf4b,
Tbc1d32, Tcp11l2, Tekt2, Polk, Tmem212, Togaram2, Traf3ip2, Trim68, Tsga10, Tspan33, Ttc12, Ttc16, Ttc34, Ttll13, Ttll6, Ubxn10, Usp43, Wdr27, Wdr38, Zap70, Zbbx, Zfp474, Zfp667, Zfp92, Zfp946

Study: GSE145323
